BRD-K51313569_HY-50767_MCF7_24.0_h_10.0_um
Homo sapiens, Harmonizome dataset LINCS L1000 CMAP Signatures of Differentially Expressed Genes for Small Molecules

Set type: small molecule perturbation
Association: gene-small molecule associations by differential expression of gene following small molecule perturbation
Measurement: gene expression by L1000 assay

Increased expression (41):
1060P11.3, AGR2, ANXA4, APOD, BEX4, CCDC92, CCNG2, CD44, CD47, CFD, CHGB, COL4A5, DDIT4, DUSP1, F13A1, GNAS, HLA-E, KRT19, LCN2, LGALS3BP, MAFF, MME, MVP, NPY1R, NRCAM,
PIK3R1, QPCT, RGS2, SCGB1D2, SCGB2A2, SCUBE2, SPINK2, SPON2, SRPX, TFAP2B, TFF1, TMEM158, TXNIP, WLS, ZFP36L2, ZSCAN18

Decreased expression (153):
H2AZ1, RFC3, PXMP2, SKA1, CDCA8, SMC2, DEPDC1, RRM1, KIF15, RPS11, PHGDH, BIRC5, NETO2, RPL37A, TK1, DLGAP5, SLC7A11, KIF2C, RAD51, LIG1, AURKA, KIFC1, UBE2S, TACC3, MAD2L1,
PLK4, ID1, OXA1L, SIVA1, EIF4B, CEP55, CENPF, NUCKS1, LBR, ZWINT, NEK2, CDC45, MCM5, ATP6V0E1, GABPB1, GINS1, CALR, KIF14, KIF20A, POLE2, LMNB1, TPX2, DCK, SUV39H1, DCPH1,
C7, NEIL3, EREG, STIL, CCNB2, CDCA4, KIF11, RFC2, PSRC1, GTSE1, IMPA2, DHRS2, KLF4, MKI67, CYP1B1, SERPINE2, TOP2A, DONSON, NUDT21, SPAG5, PROM1, PTTG1, CDC25A, PTPRN2, CDC6,
NCAPH, STMN1, GATM, CKS1B, PARP2, CDC20, CENPA, SPDL1, S100A2, FANCI, KIF23, BRCA1, PLK1, FEN1, CHAF1B, RFC5, RACGAP1, SHCBP1, FOXM1, GGH, AK4, CDCA3, RPL38, TMPO, SET,
DTL, NCAPG2, PCNA, PGAM1, H4C3, ASPM, BUB1, MYBL2, MELK, ASF1B, RNASEH2A, HJURP, CDK1, CDT1, CEP43, MCM4, KIF18B, DBF4, HELLS, ID2, RRM2, TTK, TRIP13, OIP5, CCNA2,
MCM10, CALU, TLR4, GINS2, CCNF, NDC80, HMGB2, FGFR3, CNOT7, PBK, RFC4, KIF4A, HMMR, UBE2C, SPC25, SDC2, MIS18A, NCAPG, MCM2, TYMS, ESPL1, CDKN3, MCM7, EXO1, ARL6IP1,
CENPN, CENPM, PRC1
